# BRD-K24156250_NCGC00182393-01_HCC515_6.0_h_10.0_um

Organism: Homo sapiens
Source: Harmonizome dataset LINCS L1000 CMAP Signatures of Differentially Expressed Genes for Small Molecules
Set type: small molecule perturbation
Association: gene-small molecule associations by differential expression of gene following small molecule perturbation
Measurement: gene expression by L1000 assay

Increased expression (144):
1060P11.3 ADM AHSA1 AKR1C1 AKR1C2 AMDHD2 APOBEC3A ARG2 ASNS ASPN ATF3 ATP6V1C1 BAG3 BTG3 CA2 CACYBP CAST CD74 CD9 CDKN1A CEBPG CEP15 CHAC1 CHI3L1 CHORDC1
CNPY3 COL11A1 COL1A1 COL6A1 COL6A2 CRYAB DDIT3 DENND1B DNAJB1 DNAJB2 DNAJB4 DNAJB9 DNAJC15 DST EGR1 FCER1A FOS FOSL1 FUT1 FZD7 GAB2 GADD45A GAREM1 GCLM GEM
GJA1 GLRX2 GRB7 GULP1 GUSBP11 H3C10 HBEGF HCAR3 HERPUD1 HMOX1 HPN HSP90AB1 HSPA1A HSPA4 HSPA4L HSPA6 HSPA8 HSPA9 HSPB1 HSPB8 HSPD1 HSPE1 HSPH1 IER5 IGKC
IGL ISG20 KCNJ2 KLF4 KLHL24 KRT14 KRT19 KRT23 KRT5 LDLR LST1 LUM MFAP2 MLPH MME MMP10 MMP13 MMP3 MT1M NEBL NQO2 NR4A1 OSER1 P4HA2 PDGFRA
PELI1 PHLDA2 PLBD1 PLPP3 PMAIP1 POPDC3 PPP1R15A RGCC RND3 RUBCNL RYBP SCGB1D2 SCGB2A1 SDC1 SEMA3C SERPINH1 SFN SLC12A7 SLC2A3 SLC7A11 SLC7A7 SOWAHC SPARCL1 SPON2 ST13
TAX1BP1 TBPL1 TBX3 TCEAL9 TP63 TPD52 TRIB1 TRIB3 TRIM2 TUBB2A TYMP UBE2L6 UPP1 VEGFA WIF1 XIST ZC3H15 ZNF423 ZNF91

Decreased expression (113):
CDKN2C, RAB4A, GNAS, HES1, FXYD5, KIF2C, MGAT2, MYH11, RPP38, FLNB, CDKN1B, ARHGDIB, SLC39A8, NUP62, ARL6IP5, ALCAM, NOP56, AREG, SRSF2, CCNF, KPNA2, LGALS3BP, GATM, PNMA1, RPS4Y1,
B3GNT1, CRIP1, CTPS1, TGFBR2, KIF20A, FAM216A, KANK1, NFIB, ERLIN1, CCNA2, TM4SF1, SOX4, MEIS1, HOPX, LY75, ANXA6, MGP, SLC16A3, SEPTIN9, RARRES1, ACACB, SORL1, GET1, RPS26, KRT10,
TNC, RGS2, DDX3Y, PLK1, RBP1, TLE1, IFI44L, ATP10A, PTTG1, CPNE3, CNR1, MGLL, GPRC5B, UBE2G2, TMX1, GOLGA8A, NR2F2, TRIM14, THBS1, CD200, TNS1, SRSF1, CRIP2, SERPINE2, TFF1,
PIP4K2B, ASPH, LMO2, IER3, PODXL, CCL2, FAM171A1, TIPARP, SEPHS1, RRP1B, DUSP4, LDHB, ATP8A1, OXTR, DKK1, HP, C3, ERBB2, RRS1, F2R, CPS1, MBNL1, IFITM2, AURKA, CDH2,
GALNT2, CYFIP2, IGFBP7, RSRP1, CDC20, TOP2A, SUV39H1, LAMB1, PCNA, MARCKSL1, JADE2, CIRBP, PFKP
